Organism: Homo sapiens
Source: Harmonizome dataset NIBR DRUG-seq U2OS MoA Box Gene Expression Profiles
Set type: drug perturbation
Association: gene-drug perturbation associations by differential expression of gene following drug perturbation
Measurement: gene expression by RNA-seq

Increased expression (23):
FAU, C19orf33, NAA38, LAMTOR2, NDUFB11, RPS16, LSM7, UQCR11, LGALS1, DDTL, PSMB3, ZNF90, ELOB, MRPL14, NDUFA11, NNMT, RPL35, RPS18, NDUFB7, COX7A2, RPLP2, TRAPPC2L, SSR4

Set: BB-57-NT83_1uM
Dose=1uM, 1-Naphthalenol, 5,6,7,8-tetrahydro-6-[propyl[2-(2-thienyl)ethyl]amino]-, DRD2 agonist targeting DRD2 (Novartis, 57537)
Link: https://pubchem.ncbi.nlm.nih.gov/compound/57537
